Gene set: PF-06260933_COLO 205
Species: Homo sapiens
Database: Harmonizome dataset Tahoe Therapeutics Tahoe 100M Perturbation Atlas
Description: PF-06260933 perturbation in COLO 205 cell line (Tahoe Therapeutics)
Set type: drug perturbation
Association: gene-drug perturbation associations by differential expression of gene following drug perturbation
Measurement: gene expression by RNA-seq

Increased expression (100):
TSC22D1, LCN2, HSP90AA1, SPTBN1, SMAD3, SIPA1L2, B4GALT5, SHB, FTL, HLA-B, EXT1, ITGA2, GCLC, EFNB2, PDZD8, FAT1, DDX5, MAN1A1, HSPH1, AKAP13, HKDC1, PRRC2C, KLF5, VEGFA, CST3,
RPL12, RRBP1, HSPA8, MATR3, AFF1, CTSB, ETV6, PPP1R15A, DST, HIVEP2, SEPTIN9, PARP4, HUWE1, DPP4, PHF3, ASPH, KLF6, ZC3H13, YAP1, LURAP1L, HNRNPH1, SOX9, APP, B2M, RAD23B,
HSP90AB1, TNFRSF21, DUSP10, LMO7, IRS2, EIF3A, DSCAM, FNIP2, MLPH, RPL18, ELOF1, TMEM65, TNFRSF10B, TJP1, TRERF1, ERN1, MAP3K5, EPCAM, SRRM2, DNTTIP1, KYNU, SFTPA2, CXCL8, TRIB1, MCU,
HOMER2, SLTM, MYO5B, ANXA1, PLPP3, ITGA3, IFI6, RPL26, SET, FHIT, MYH9, SIK3, MUC13, FHL2, TMED2, PABPC1, TBK1, LUC7L3, GULP1, MEIS2, RND3, CLDN4, CDHR2, IFNGR1, DUSP16

Decreased expression (100):
LYZ NDRG1 FNDC3B GMDS ZMYND8 NPSR1 PTMA EPSTI1 ERBIN IGFBP3 PRKCA SYNE2 CHST11 SCD PLA2G2A SSH2 NT5C3A EGLN3 EGR1 STAT1 P4HB PDIA3 DNAJC15 ZKSCAN1 TXNIP
PLSCR1 MX1 RABGAP1L HSP90B1 VMP1 EZR IFI27 ZCCHC7 LOC102724023 MAML2 EIF2AK2 CCNL1 SEC31A PERP MXD1 GFPT1 S100A6 ANXA2 RAB7A PARP14 PATJ AGAP1 C6orf132 TTC3 HMGCS1
COG6 AREG GNPDA1 ARHGEF38 RIGI NPEPPS ASH1L DDX60 FNDC3A PTPN12 ITGA6 N4BP2L2 ZBTB20 TNS4 TRIO COPA MAGT1 HM13 PARD3 KIF16B SLC44A1 RBCK1 GRIN2B DDIT3 ARHGAP26
TPM4 TMSB10 CMIP RBM39 SPDYA SCFD1 IFIT3 SCARB1 ARHGEF3 VIM OXSR1 RAB6A CEACAM5 STS DNAJC3 HLA-E PCK1 STAT3 GNAS WASF2 ARF4 AP3B1 TSHZ2 WDR45B SREBF2
